Organism: Homo sapiens
Source: Enrichr library LINCS L1000 Chem Pert
Set type: genes differentially expressed after treatment with a drug or compound
Resource: https://clue.io/

Up-regulated or higher (11):
CIRBP, ARG2, GAL, TCF4, ADI1, FABP4, SCPEP1, SCGB2A2, CCDC85B, ASPN, DPT

Down-regulated or lower (17):
C5, CD163, CPM, HMOX1, HPGD, MARCKS, MLPH, MYRF, PDLIM5, PTGS2, RAP1GAP, RGS2, S100A11, SLC47A1, SLC7A11, SNAP25, TM4SF1

Set: LJP008 A549 24H-I-BET151-0.12
